Organism: Homo sapiens
Source: Harmonizome dataset CMAP Signatures of Differentially Expressed Genes for Small Molecules
Set type: small molecule perturbation
Association: gene-small molecule associations by differential expression of gene following small molecule perturbation
Measurement: gene expression by microarray

Increased expression (99):
ACTL6B, AK1, ATP8A2, BAAT, BAIAP3, BEST2, BMP4, BMP7, BTG2, C3AR1, CAPN10, CCL18, CFAP410, CROCCP3, CTIF, CTNND2, CUZD1, DSTYK, DYRK1A, ECE1, ESRRG, ETV1, FAM234B, FBLN1, FBXO11,
FUBP1, GAB1, GRK5, HAPLN1, HHLA1, HOMER3, HUWE1, ICOSLG, IGLJ3, ITGA7, KCNA5, KCNJ2, KIAA0319L, KLHL22, LAX1, LILRB3, LIPE, MAPK14, MIA, MINK1, NCALD, NCLN, NEK9, NPY, OPRL1,
PAOX, PDE4DIP, PGK2, PIK3IP1, PIK3R5, PIPOX, PLCG1, PPP2R2B, PRDX2, PRKACG, PRKAR1B, PTPRU, RAPGEF5, RCN3, RECK, RECQL5, RNF17, RPLP2, RUNX1, RUSF1, SAYSD1, SELPLG, SEMA4A, SGCD, SLA,
SLC13A3, SLC45A2, SMAD6, SPHK2, SRSF7, STOML1, TAOK2, TBKBP1, TCP10L, TEF, TEP1, TET3, TFAP2C, TLR2, TPM3, TRIM10, TSC22D2, USP7, VAV1, WIPF1, ZNF343, ZNF510, ZNF652, ZNF780B

Decreased expression (98):
ABCA7, ABCC6, ACAD10, ACBD4, ADAMTS3, AGPAT3, ALKBH4, ARMCX4, ASAP1-IT1, ATG16L1, AXIN1, BFSP1, BMP15, C1QTNF1, CCDC106, CCDC85C, CCDC9, CCL27, CCRL2, CD101, CD82, CDHR2, CDK3, CHAC1, CNNM1,
CYP2R1, DDN, DEPTOR, DNAJA4, DNAJC24, DRC4, EDIL3, EXD3, EYA4, FAAP100, GNG4, GSTCD, GTF2A1, H2BC11, HLA-DMA, HYMAI, IFIT3, IL33, INO80D, IQSEC2, KCNS1, KRT86, LOC100287590, LOC202181, LRP5L,
MAP3K20, MEIS1, MFAP2, MTHFSD, MYO1F, NEK11, NFKBIL1, NIPSNAP3B, NME5, NTSR1, OR1D2, PEX26, PLXNA3, POM121, RABL6, RHPN1-AS1, RIBC2, RNF122, RPL23AP32, RPRM, S100A3, SCD5, SCIN, SERGEF, SLC12A8,
SLC14A1, SLC35C1, SMR3A, SND1-IT1, SNPH, SYT17, TEX15, TM7SF2, TMA16, TMEM183A, TMEM8B, TMSB15A, TRAIP, TRAPPC6A, TRPV1, TTLL7, VEZT, VN1R1, VPS33A, WNT7A, ZNF205, ZNF280D, ZNHIT2

Set: pipenzolate bromide-4484
